# CPC015 HEPG2 6H-selamectin-10.0

Organism: Homo sapiens
Source: Enrichr library LINCS L1000 Chem Pert
Set type: genes differentially expressed after treatment with a drug or compound
Resource: https://clue.io/

Up-regulated or higher (106):
- ABCA5 (ATP binding cassette subfamily A member 5)
- ACO2 (aconitase 2)
- ADCYAP1 (adenylate cyclase activating polypeptide 1)
- ADH5 (alcohol dehydrogenase 5 (class III), chi polypeptide)
- AGO2 (argonaute RISC catalytic component 2)
- AKR1B1 (aldo-keto reductase family 1 member B)
- ALG12 (ALG12 alpha-1,6-mannosyltransferase)
- APEH (acylaminoacyl-peptide hydrolase)
- ARHGAP33 (Rho GTPase activating protein 33)
- ARHGAP35 (Rho GTPase activating protein 35)
- ARID5B (AT-rich interaction domain 5B)
- ARPC4 (actin related protein 2/3 complex subunit 4)
- ASRGL1 (asparaginase and isoaspartyl peptidase 1)
- ATP11A (ATPase phospholipid transporting 11A)
- BCLAF1 (BCL2 associated transcription factor 1)
- BCR (BCR activator of RhoGEF and GTPase)
- C11orf71 (chromosome 11 open reading frame 71)
- C2CD5 (C2 calcium dependent domain containing 5)
- C5 (complement C5)
- CALY (calcyon neuron specific vesicular protein)
- CARMIL1 (capping protein regulator and myosin 1 linker 1)
- CAT (catalase)
- CBLL1 (Cbl proto-oncogene like 1)
- CCDC59 (coiled-coil domain containing 59)
- CCDC93 (CCC complex scaffolding subunit CCDC93)
- CCL25 (C-C motif chemokine ligand 25)
- CD244 (CD244 molecule)
- CD93 (CD93 molecule)
- CDHR1 (cadherin related family member 1)
- CFH (complement factor H)
- CHRNB1 (cholinergic receptor nicotinic beta 1 subunit)
- CLDN7 (claudin 7)
- CYP39A1 (cytochrome P450 family 39 subfamily A member 1)
- DHRS7 (dehydrogenase/reductase 7)
- DIAPH1 (diaphanous related formin 1)
- DTL (denticleless E3 ubiquitin protein ligase adapter)
- DYNC1LI2 (dynein cytoplasmic 1 light intermediate chain 2)
- EDEM2 (ER degradation enhancing alpha-mannosidase like protein 2)
- ELAVL1 (ELAV like RNA binding protein 1)
- EMC7 (ER membrane protein complex subunit 7)
- EN1 (engrailed homeobox 1)
- EPB41L3 (erythrocyte membrane protein band 4.1 like 3)
- EPOR (erythropoietin receptor)
- ERLIN1 (ER lipid raft associated 1)
- FAIM (Fas apoptotic inhibitory molecule)
- FBXL12 (F-box and leucine rich repeat protein 12)
- FOXF1 (forkhead box F1)
- GABRB3 (gamma-aminobutyric acid type A receptor subunit beta3)
- GNB2 (G protein subunit beta 2)
- GTF2H2B (general transcription factor IIH subunit 2B (pseudogene))
- HMBS (hydroxymethylbilane synthase)
- HNF4G (hepatocyte nuclear factor 4 gamma)
- HOMER2 (homer scaffold protein 2)
- HSD17B11 (hydroxysteroid 17-beta dehydrogenase 11)
- IFNA2 (interferon alpha 2)
- IGHA1 (immunoglobulin heavy constant alpha 1)
- IL6ST (interleukin 6 cytokine family signal transducer)
- ITGB5 (integrin subunit beta 5)
- ITPR1 (inositol 1,4,5-trisphosphate receptor type 1)
- JPT2 (Jupiter microtubule associated homolog 2)
- KIF5C (kinesin family member 5C)
- LMX1B (LIM homeobox transcription factor 1 beta)
- MNAT1 (MNAT1 component of CDK activating kinase)
- MPIG6B (megakaryocyte and platelet inhibitory receptor G6b)
- MVB12B (multivesicular body subunit 12B)
- NABP1 (nucleic acid binding protein 1)
- NRP2 (neuropilin 2)
- NUSAP1 (nucleolar and spindle associated protein 1)
- PAN2 (poly(A) specific ribonuclease subunit PAN2)
- PAX4 (paired box 4)
- PCLAF (PCNA clamp associated factor)
- PHKB (phosphorylase kinase regulatory subunit beta)
- PLP1 (proteolipid protein 1)
- PLS3 (plastin 3)
- PLXDC1 (plexin domain containing 1)
- PLXNA1 (plexin A1)
- POLR1HASP (POLR1H antisense, pseudogene)
- PRCP (prolylcarboxypeptidase)
- RBM15B (RNA binding motif protein 15B)
- SGF29 (SAGA complex associated factor 29)
- SIRT3 (sirtuin 3)
- SLC22A1 (solute carrier family 22 member 1)
- SMNDC1 (survival motor neuron domain containing 1)
- SORBS3 (sorbin and SH3 domain containing 3)
- SSTR3 (somatostatin receptor 3)
- SYK (spleen associated tyrosine kinase)
- TMEM258 (transmembrane protein 258)
- TNFRSF25 (TNF receptor superfamily member 25)
- UTP14A (UTP14A small subunit processome component)
- WASHC3 (WASH complex subunit 3)
- ZNF783 (zinc finger protein 783)
- ZNF79 (zinc finger protein 79)
- ZNF839 (zinc finger protein 839)
- ZNF84 (zinc finger protein 84)
- ZNF93 (zinc finger protein 93)
- ZNHIT1 (zinc finger HIT-type containing 1)
- ZNHIT2 (zinc finger HIT-type containing 2)
- ZNHIT6 (zinc finger HIT-type containing 6)
- ZNRF4 (zinc and ring finger 4)
- ZP2 (zona pellucida glycoprotein 2)
- ZPBP (zona pellucida binding protein)
- ZRSR2 (zinc finger CCCH-type, RNA binding motif and serine/arginine rich 2)
- ZSCAN12 (zinc finger and SCAN domain containing 12)
- ZSCAN16 (zinc finger and SCAN domain containing 16)
- ZYX (zyxin)
- ZZEF1 (zinc finger ZZ-type and EF-hand domain containing 1)

Down-regulated or lower (58):
ADGRE5, AFF1, AGXT, ALOX5AP, AP1M2, APMAP, ARHGAP26, ATP2B3, CALU, CBLB, CCDC33, CCDC40, CCL5, CD7, CDC14B, CDKN1C, CHIC2, CHN2, CNOT6, COPE, CRIPT, CTSE, DAG1, DAXX, DCP1A,
DICER1, DTX2, EAF2, ECPAS, EID1, ENPP1, EPRS1, FERMT2, GFPT1, HLA-DRA, HMOX1, IDH3A, IL16, ILF2, IQCH, ITGB3BP, KAZN, KIAA0319L, MTCL1, NALF2, NPAS1, NPAS2, NRSN2, P2RY14, P2RY2,
PDE4DIP, PPID, PTPN13, RAB27A, RADX, TAF6, TMEM230, ZFAND5
